# Underly Diagnosed Atmosphere Oxygen GSE101799 1

Organism: Homo sapiens
Source: Enrichr library RNAseq Automatic GEO Signatures Human
Set type: genes differentially expressed between conditions of a GEO RNA-seq study

Up-regulated or higher (250):
FGF11, AGBL1, CNTNAP4, AC009948.7, PP2D1, AC019097.7, GAS1, GGT1, MATN1, MYZAP, DDIT4, PRDM7, PIANP, TPBGL, NPPA, SYBU, EGLN3, CFAP96, EIF4A1P7, RSPH9, TMEM52B, ZNF654, SLC2A4, PTPRN, ASPRV1,
USH1G, EGLN1, ENO1P1, RP11-551L14.8, CFAP52, RP11-9J18.1, FBXO41, NEDD8-MDP1, INHA, LDHA, NARF, RP11-283C24.2, TEKT2, GAPDHP44, RP11-61L23.2, DACT2, CBFA2T3, LRRC75B, PTPRF, HPCA, BAIAP3, MT3, KCNH8, INKA2, CTD-2510F5.6,
CATIP, NOTCH4, PGAM1, TMEM52, VEGFA, SMIM10, ATG9B, GFRA1, DBIL5P, ARL10, C2orf81, FBXO15, TCHH, PRR18, MST1P2, ZP2, FKBP9P1, SYT5, DUSP5P1, CLGN, KCNC3, NIM1K, SLC8A3, HILPDA, ENOSF1,
NUDT10, ASIC3, TF, HK2, RPSAP74, RP11-15K19.2, NELL1, OLFM3, AC010547.9, RP11-82H13.2, GTF2IRD2B, CCDC184, TXNIP, ANKZF1, ZNF395, WDR90, PGK1P2, GRAP, RNF112, ENO1, TMEM107, JAM2, KDM3A, SLCO4A1, RIMS1,
TRIB2, ZACN, SEC14L5, TCAF2, PSD, ACSBG2, AF111168.1, WDR54, LDHAP4, CPNE9, AC000095.9, PGK1, DNAJB13, GRIN2D, PCYT1B, BNIP3P1, ABCB6, CYP27B1, TLR10, INSIG2, AC073333.1, TBC1D3L, PPM1J, TMEM45A, PNMA2,
GPI, AMPD3, LMNTD2, RIMKLA, ACSM2A, RP11-155G14.5, OBSL1, UBE2F-SCLY, EFNA3, DENND1C, FAM231D, PPP1R8P1, GRAMD1B, ADORA2A, ARLN, CDK5R2, PHLDA1, PPDPFL, PRG4, DLG3, CA9, PGM1, DOK3, ARHGEF37, CTXN2,
IL11RA, TCEAL2, MDGA2, MPP2, ENO3, MAST1, BNIP3, POFUT4, SLC26A10P, PDK1, IGSF9, SLC19A3, CNTN5, PSRC1, SGK2, ARID3A, PRSS53, SERPINE3, GABRQ, STC1, PDE4C, SLC2A1, CIART, RNF207, SEC61G,
KCNA1, TCAF2P1, LDHAP7, PDIA2, TNIP1, RP11-574K11.31, FAM162A, TFR2, CFAP44, TPI1, ENO2, GOLGA8A, CLEC18B, PWWP3B, LDHAP5, ALDOC, CTD-2616J11.11, PRSS27, ARTN, PPP1R3G, ANKRD37, ZNF709, AC241377.1, RGS13, ZDHHC11,
RP11-490H24.5, WNT10A, HK2P1, RP11-192H23.4, DARS1, SLC23A3, RP11-694I15.7, AK4, PLA2G3, CIBAR1P2, RP11-516A11.1, PLXDC1, ACTN2, WFDC2, SNCB, ADA2, GCK, RP11-310N16.1, MIR1199, MST1, NOS3, HDHD5, ARHGAP8, PPFIA4, LINC03040,
CD200, NOXO1, TUBA3D, CTD-2195M15.1, MAMDC4, ODAD3, TMPRSS13, ST3GAL6, PROCA1, SLC6A6, BNIP3L, SLC22A23, CCL27, MTFP1, NKPD1, ARPP21, CH17-264B6.4, AGER, PFKFB4, BEND5, FAM229A, TMEM88, NUS1P2, SLX1A, ARMH1

Down-regulated or lower (248):
PSMC1P1, MCU, ACTR3, MT-CO1, SNTB2, TMEM37, CRISPLD2, ZNF106, BMAL2, ITSN1, RAB23, ST3GAL4, STON1-GTF2A1L, SNX19P2, CCDC150P1, AC013461.1, CALU, FKBP4, RP11-204C16.4, TWSG1, GIT2, ABCC11, CLOCK, MID1, PALM2AKAP2,
HIBADH, EIF2AK2, B3GALNT2, ZFYVE9, SH3BP4, PIGK, AK5, GTF2H2C_2, ARCN1, COXFA4, IKBKGP1, TTC28, BRPF3, CEP20, CCDC169-SOHLH2, MRPS10, FARSB, CH17-296N19.1, NUDCD1, SLC16A9, ISCU, DDX21, FMOD, HYCC1, IGF2R,
WBP1LP2, RFK, RP11-244H3.4, MTPN, ANO6, ITGA4, ARSB, RP11-110J1.2, TOR1AIP1, CSNK2A3, MAP2K4P1, PTGFR, EPG5, DOK7, ZNF142, DMGDH, DADB-127H9.10, MT-CYB, LNX2, SLC35G1, HSPE1-MOB4, PALLD, ME2, SPAAR, AC144530.1,
AC096949.1, RPL17P20, CAP1, GBA1, MED1, LAMA2, RP11-686D22.7, TMX2-CTNND1, SUCLA2P1, RP13-582O9.6, AC009950.1, PCSK7, CHMP5, DNAJC3, IDE, UHMK1, LRRC8D, ABCF2, NBEAL1, THBD, MTHFD1, BAG2, CH17-385C13.2, AL031664.1, SRGAP2D,
TP63, GSR, ABHD5, UGGT1, DNAJB4, ATF7, CEP170P1, NARS1, GSTK1, TLN2, CTD-2331H12.8, TRAK2, SEC22B, RP11-64K7.1, RP11-613M10.8, SNX19P3, SLC7A6, CTC-487M23.8, MTOR, RP11-212D19.4, HACD2, PELI2, CTD-2192J16.17, COQ10B, ADAR,
MARS1, C5orf22, MTRNR2L4, DDI2, LRP12, WWC2, NQO1, GBF1, AC007192.4, CREB3L2, EFR3A, TCAF1P1, PSMD1, ADD3, PPIAP29, KLHL5, AC092155.1, GPR75-ASB3, ANLN, OSGIN2, COG5, CCPG1, LUZP1, STON1, CAPZA1,
UBE3C, CS, SPECC1L-ADORA2A, GNPTAB, MTATP6P1, HDAC9, MSMP, PSMA2, RP11-101E3.5, DAAM2, SDHD, ABHD4, GSDMC, SNX19, RP11-203F10.6, MT-ND3, MT-ATP6, RAET1E, ATG16L1, CP, RHBDD1, KPNA6, GTF2IRD1P1, MT-ND4L, FTH1P5,
HSPH1, TXNRD1, AP002884.2, RP11-514P8.7, TSTD3P, TRIP12, AC011330.5, PPA2, TM7SF3, C1QTNF3-AMACR, UBR4, CASP2, RAPH1, C8orf44-SGK3, ZNF322P1, PHC1P1, MT-CO3, RP11-529K1.3, FUBP1, ELOVL5, CLNK, EIF2S3, ENAH, AP000304.12, HUWE1,
MED21, VWA8, ZMPSTE24, RP5-1022E24.6, KRT86, MT-ND1, IL21R, TMEM138, SEC23A, SP140, EFHD1, NUP188, KMT2D, RP11-989E6.13, ACACA, RP11-329A14.1, CPT1A, IMPA1, CLIP1, ATP8B2, ERCC8, TMED10P1, ASAH1, PIPSL, GCLM,
TLR1, AL109923.1, TMTC1, AGPS, EPHX1, ADAT1, ANKRD52, MICAL3, ZFP91-CNTF, HEATR5A, SNAP23, MTRNR2L12, AC027612.4, SEPTIN7P7, RP11-231C18.3, ATF6, RBBP5, NSMAF, TMED2, CTNND1, PPP2R1B, DNAJC19P9, CYBRD1

Study: GSE101799
